Gene set: BRD-K49108064
Species: Homo sapiens
Database: Harmonizome dataset LINCS L1000 CMAP Chemical Perturbation Consensus Signatures
Set type: small molecule perturbation
Association: gene-small molecule associations by differential expression of gene following small molecule perturbation
Measurement: gene expression by L1000 assay

Increased expression (321):
PDIA2, ADPGK, DNAH17, EPHX3, C3orf52, TIMM22, LOC283683, PSPC1, AVP, LIM2, S1PR5, PPM1D, SPOCK1, TSPAN8, SETD2, NYX, ZCCHC4, CCP110, TLK2, MOS, PARP11, BEST1, GNB5, SYTL2, CGB3,
KIF17, UBA52, MYO16, GPR135, H2BC13, IGSF1, MAST1, RAD52, HEATR1, EML3, ATP5F1E, TSC22D2, NXPE3, OPRD1, CAPN6, MRPL36, NPTN, FNDC8, SLC22A8, KLRC3, PPY, SLC4A8, PSMC3IP, SEC14L5, ADIPOR2,
PARD6B, SMOX, CAPN9, KLF3-AS1, KYNU, LYPD3, GNLY, COQ2, PRKACB, MAP2K3, ALDH4A1, HAPLN2, IDUA, MCF2, POLQ, FUT7, ACTL7A, INAVA, RPL36, BECN1, RASAL1, RPL28, EIF3F, GALNT3, RFX1,
CTSE, AKAP7, ACSBG2, TOP1, TTTY15, DISC1, CNP, HSPA1L, TMED3, CCDC70, CCNB2, CDC37L1, ARAP2, TDRKH, SKIL, PRR34, RPAIN, TUBD1, NUCB2, SLC12A1, UQCRH, XCR1, TBX21, SATB2, ECE2,
UMOD, SEC11A, CELA3A, LIPF, SPOCK2, USP32, CD160, DNTT, RXFP3, KLRG1, NDUFB4, RAD51, SPAG4, AIRE, H2AC18, ARPC2, ATP4A, MYL1, FANCI, KLRK1, ZPBP, CSDC2, PRRG3, ZBTB33, NLRP3,
MICB, SBNO1, PPP1R2C, SH3YL1, ADAM2, PARPBP, EMX1, MT1M, RPS14P3, LMTK1, TRIM37, BEAN1, MAP2K4, H4C7, RAB21, FFAR3, PGK2, UTF1, FCN1, ACSBG1, TAF4, SLC13A4, LIN7A, MROH7, ZBTB25,
LLPH, CD8A, LY6D, OR7E14P, FOXD3, GALR2, GNG3, NSG1, KLRF1, GID8, LAT2, SLC7A4, OR11A1, CHRNE, SLC49A3, PRM2, CPAP, BRME1, C11orf21, OVOL1, AAR2, FOXN1, BRCA1, IZUMO4, NPC1L1,
GPR68, S100P, S100G, RAVER2, CRYAA, SLC6A14, BMP7, BMAL2, FA2H, CRHR2, CPA2, SOCS7, SSTR1, INS, SLC22A6, EEF1D, PMFBP1, TIAM2, TACR3, SSTR3, AQP3, APOBEC2, ADGB, CRYBG3, XPO4,
UPK3A, KRT33A, GIPR, SLC6A15, TLL2, RNF17, NLGN4Y, LST1, FIS1, TSPYL1, KLRD1, NR5A1, VSIG10, GATA6, LILRA2, OR2J3, ANKRD7, SERPINB7, PNOC, SOD3, DEGS1, FAU, NEK4, PPP2R2B, CYP2C18,
PIPOX, CELA2A, MPIG6B, BLM, AP4E1, H1-3, CTNND2, PTENP1, RND1, PCDHA6, KCNAB2, PPY2P, BTF3P11, ANXA13, GM2A, TMEM59L, EPN3, HERC5, ZWILCH, NEO1, ACP3, ZNF556, TMPRSS11E, CBLIF, TGS1,
CHRM2, CD1E, APOL5, RPL24, KLHL18, ADAM30, POLG2, CXCR1, RCVRN, DGKQ, CAPN10, CDKN1C, RLBP1, MATN3, FLT3, SPATA2, TMEM158, PCDHA10, RPL4, SLC5A2, ZNF365, HAND2, PPP1R37, H2AC6, PITPNC1,
BCL2L10, ALOX15B, FN3K, DRD4, STIMATE, PCYT1B, OPRL1, ZFR2, ATP4B, EXO1, ARPC5L, VAMP2, PCSK1N, MRPL52, ATP8A1, FXYD7, CLINT1, UPK1A, IL4, TSSK2, APOC2, CHIA, ATP10A, CELA3B, NAALAD2,
NELL1, ATG3, KCNK12, GKN1, NDUFA2, RNF123, SOX21, FNDC11, TMEM151B, CEBPA, SHH, HUS1, MYO19, OCRL, ACTL7B, MED13, PNP, CALY, NKX3-1, DSCAM, SYPL1

Decreased expression (245):
PSMB1, TSN, CYP26B1, PEF1, PCBD1, PMM2, SNX13, SLC29A2, ECHDC3, EIF3I, MAP3K6, RMND1, HDHD5, GSTM4, H6PD, ZNF702P, PGRMC1, ECH1, TMEM135, ZNF302, CDK16, NTRK2, CER1, ADK, FNBP1L,
C3AR1, TNFSF15, HMGCL, CIAO2B, EIF2B5, TMEM120B, CIAO3, PHACTR4, ZNF395, RND3, MAP2K6, GHR, TUB, COPZ1, GOLGA2, FAM32A, CISD1, SRSF4, FAT1, KTN1, GORASP1, PAK6, ANKRD6, CNKSR1, PSMB6,
COMMD3, FMO2, ZSWIM8, CAV2, IFT22, LRRC8B, ILF3, LOC730101, NECAP2, YIF1A, PCLO, EIF2B3, ANOS1, GRPR, HOXB9, NAE1, PTK7, TMEM50A, SAMSN1, ANGPTL2, FTSJ1, CTSC, WSCD2, INHBB, PCGF2,
KIAA0040, DDR2, KDM1A, LAMA4, LRP6, ADAT1, GOLGA2P5, C1QB, VPS16, TAFAZZIN, HOXA2, NPPB, RGL2, CST1, ELOVL5, PXDN, ZBED5, ORAI3, SSPN, FLOT1, GABRA6, GALNT7, ELAC1, VASH1, POLR2H,
LAPTM4B, UCP2, PLCB4, STAT3, MAGEA3, GAGE1, FAM50A, ECI1, TRAM2, IKBKB, NUP88, CHMP2A, RABEP1, CLIC2, OPRPN, SDHB, CHMP7, NUP62, CYP4B1, DOCK6, VBP1, ASB8, RUNX1T1, MAGEA11, FKBP9,
C1RL, SPTLC3, FGF23, CDC42, SLC25A24, PYCR1, IFT70A, LPCAT3, SMARCA1, ELP3, NUDC, FAM13A, FXYD5, KALRN, RNF24, NSUN5, RFXANK, TMEM43, STAT6, PIM1, TBC1D16, EPB41L2, ATF6, KRT19, ALAS1,
COASY, NSMCE4A, FHOD1, DCTN6, TMEM231, ZNF195, LEPROTL1, SLC1A6, RARS1, TBC1D8B, NRXN3, LRP5, GYPB, DDX21, SF3A3, IQCK, MECR, C1QA, DIRAS2, FERMT2, NEBL, AHR, DCPH1, PRSS21, SERP1,
PHAF1, ABCA3, HSPG2, ANXA1, KAT8, MRAP, PSD3, ACTL6A, UBXN7, TMEM131L, TNR, CYP26A1, LAMTOR5, WWP2, WDR13, GLG1, MAP7D3, ANO1, ZNF415, DNMT1, ZC3H7A, ZNF133, F8, MAGED2, DNAJC9,
PCYOX1, ADAMTS3, PTPN6, PDK4, JAG2, MAGEA10, GRIK2, FOXK2, VPS72, ARHGDIB, CD2BP2, AGFG2, HCP5, CELSR1, PLA1A, SUB1, PMF1, VSIG4, GPR161, SLC28A1, PELP1, ZNF23, DPP3, TCIRG1, SEMA3G,
SEC13, PPM1F, FTO, ZNF155, CUL7, EDC4, MOCS1, MYO1C, DAB2, KLHDC2, CCDC102B, ECT2, MID1, METTL17, PXDC1, PSMD7, COG7, PAN2, CD53, GNB1
